Organism: Homo sapiens
Source: Enrichr library LINCS L1000 Chem Pert
Set type: genes differentially expressed after treatment with a drug or compound
Resource: https://clue.io/

Up-regulated or higher (54):
ALDH1A2, ANKRD10, AQP3, ASNS, ATF3, CCNB1IP1, CLDN7, CXCL1, DCLK1, DENND2D, DKK1, DNAJC12, EPCAM, FRZB, FXYD2, GRB10, GUSBP3, HLA-DQA1, HNRNPD, HSPA6, HTATIP2, ID2, IER5, IFT20, IGKC,
IGL, KCNJ16, KRT7, LDOC1, LIMCH1, MAP7, MFAP5, MMP7, MYO5C, NNT, PDZK1IP1, PELI1, PHGDH, POLG2, PSPH, PYCR1, QPCT, RAP1GAP2, RARRES1, RASA4, RGS10, RGS16, RRAGD, SELL, SPON1,
STK26, TCTN1, TMED3, XIST

Down-regulated or lower (58):
- ACTN1 (actinin alpha 1)
- ADI1 (acireductone dioxygenase 1)
- ALDH3A2 (aldehyde dehydrogenase 3 family member A2)
- ANPEP (alanyl aminopeptidase, membrane)
- APMAP (adipocyte plasma membrane associated protein)
- ARHGEF6 (Rac/Cdc42 guanine nucleotide exchange factor 6)
- AUTS2 (activator of transcription and developmental regulator AUTS2)
- CA12 (carbonic anhydrase 12)
- CADM1 (cell adhesion molecule 1)
- CALM1 (calmodulin 1)
- CAMK2N1 (calcium/calmodulin dependent protein kinase II inhibitor 1)
- CAV1 (caveolin 1)
- CAV2 (caveolin 2)
- CES1 (carboxylesterase 1)
- CPM (carboxypeptidase M)
- CREB1 (cAMP responsive element binding protein 1)
- DDX3Y (DEAD-box helicase 3 Y-linked)
- DHRS3 (dehydrogenase/reductase 3)
- EHBP1 (EH domain binding protein 1)
- ENC1 (ectodermal-neural cortex 1)
- ETV1 (ETS variant transcription factor 1)
- EXOSC4 (exosome component 4)
- FAM162A (family with sequence similarity 162 member A)
- FCER1A (Fc epsilon receptor Ia)
- FLG (filaggrin)
- GPR88 (G protein-coupled receptor 88)
- GPX3 (glutathione peroxidase 3)
- HAS2 (hyaluronan synthase 2)
- HPGD (15-hydroxyprostaglandin dehydrogenase)
- IGFBP2 (insulin like growth factor binding protein 2)
- IGFBP3 (insulin like growth factor binding protein 3)
- IGFBP5 (insulin like growth factor binding protein 5)
- INHBB (inhibin subunit beta B)
- IQGAP2 (IQ motif containing GTPase activating protein 2)
- LAMA3 (laminin subunit alpha 3)
- LMO4 (LIM domain only 4)
- LOXL2 (lysyl oxidase like 2)
- LPL (lipoprotein lipase)
- MEIS2 (Meis homeobox 2)
- MLLT11 (MLLT11 transcription factor 7 cofactor)
- NRP1 (neuropilin 1)
- PBX1 (PBX homeobox 1)
- PDGFC (platelet derived growth factor C)
- PDZD2 (PDZ domain containing 2)
- PLIN2 (perilipin 2)
- PRKAR2B (protein kinase cAMP-dependent type II regulatory subunit beta)
- RPS4Y1 (ribosomal protein S4 Y-linked 1)
- RPS6KA5 (ribosomal protein S6 kinase A5)
- SLC26A2 (solute carrier family 26 member 2)
- SOBP (sine oculis binding protein homolog)
- TCF4 (transcription factor 4)
- TF (transferrin)
- TFAP2B (transcription factor AP-2 beta)
- TMEM164 (transmembrane protein 164)
- TTC3 (tetratricopeptide repeat domain 3)
- UAP1 (UDP-N-acetylglucosamine pyrophosphorylase 1)
- WNT5A (Wnt family member 5A)
- ZBTB16 (zinc finger and BTB domain containing 16)

Gene set: LJP009 PC3 24H-SYK-inhibitor-3.33
